Organism: Homo sapiens
Source: Harmonizome dataset LINCS L1000 CMAP Signatures of Differentially Expressed Genes for Small Molecules
Set type: small molecule perturbation
Association: gene-small molecule associations by differential expression of gene following small molecule perturbation
Measurement: gene expression by L1000 assay

Increased expression (108):
- 1060P11.3
- AMOTL2 (angiomotin like 2)
- ANKRD11 (ankyrin repeat domain 11)
- ANXA1 (annexin A1)
- AREG (amphiregulin)
- ARHGEF2 (Rho/Rac guanine nucleotide exchange factor 2)
- ASNS (asparagine synthetase (glutamine-hydrolyzing))
- ATF3 (activating transcription factor 3)
- ATP1B1 (ATPase Na+/K+ transporting subunit beta 1)
- BHLHE41 (basic helix-loop-helix family member e41)
- CCL20 (C-C motif chemokine ligand 20)
- CCN1 (cellular communication network factor 1)
- CCN2 (cellular communication network factor 2)
- CD24 (CD24 molecule)
- CD44 (CD44 molecule (IN blood group))
- CD55 (CD55 molecule (Cromer blood group))
- CDKN1A (cyclin dependent kinase inhibitor 1A)
- CEACAM6 (CEA cell adhesion molecule 6)
- CHI3L1 (chitinase 3 like 1)
- COL16A1 (collagen type XVI alpha 1 chain)
- COPA (coat protein complex I subunit alpha)
- CXCL8 (C-X-C motif chemokine ligand 8)
- DDIT3 (DNA damage inducible transcript 3)
- DDIT4 (DNA damage inducible transcript 4)
- DNAJB9 (DnaJ heat shock protein family (Hsp40) member B9)
- DUSP1 (dual specificity phosphatase 1)
- DUSP4 (dual specificity phosphatase 4)
- DUSP5 (dual specificity phosphatase 5)
- DUSP6 (dual specificity phosphatase 6)
- EGR1 (early growth response 1)
- FN1 (fibronectin 1)
- FNDC3B (fibronectin type III domain containing 3B)
- FOS (Fos proto-oncogene, AP-1 transcription factor subunit)
- FOSB (FosB proto-oncogene, AP-1 transcription factor subunit)
- FOSL1 (FOS like 1, AP-1 transcription factor subunit)
- FTH1 (ferritin heavy chain 1)
- G0S2 (G0/G1 switch 2)
- GADD45A (growth arrest and DNA damage inducible alpha)
- GAGE3
- GARS1 (glycyl-tRNA synthetase 1)
- GDF15 (growth differentiation factor 15)
- GFPT1 (glutamine--fructose-6-phosphate transaminase 1)
- GOLGB1 (golgin B1)
- GREM1 (gremlin 1, DAN family BMP antagonist)
- HDLBP (high density lipoprotein binding protein)
- HERPUD1 (homocysteine inducible ER protein with ubiquitin like domain 1)
- HES1 (hes family bHLH transcription factor 1)
- HLA-B (major histocompatibility complex, class I, B)
- HMGCS1 (3-hydroxy-3-methylglutaryl-CoA synthase 1)
- HMOX1 (heme oxygenase 1)
- ICAM1 (intercellular adhesion molecule 1)
- IER5 (immediate early response 5)
- IFRD1 (interferon related developmental regulator 1)
- IL2RG (interleukin 2 receptor subunit gamma)
- INHBA (inhibin subunit beta A)
- JAG1 (jagged canonical Notch ligand 1)
- JUNB (JunB proto-oncogene, AP-1 transcription factor subunit)
- KDM3A (lysine demethylase 3A)
- KLF6 (KLF transcription factor 6)
- LAMC2 (laminin subunit gamma 2)
- MAFF (MAF bZIP transcription factor F)
- MAP1B (microtubule associated protein 1B)
- MIR22HG (MIR22 host gene)
- MME (membrane metalloendopeptidase)
- MPO (myeloperoxidase)
- NEBL (nebulette)
- NFKBIA (NFKB inhibitor alpha)
- NPC1 (NPC intracellular cholesterol transporter 1)
- NR4A3 (nuclear receptor subfamily 4 group A member 3)
- NT5E (5'-nucleotidase ecto)
- NUPR1 (nuclear protein 1, transcriptional regulator)
- OLFM4 (olfactomedin 4)
- OPTN (optineurin)
- PTPRO (protein tyrosine phosphatase receptor type O)
- PTX3 (pentraxin 3)
- QPCT (glutaminyl-peptide cyclotransferase)
- RELB (RELB proto-oncogene, NF-kB subunit)
- RRAGD (Ras related GTP binding D)
- S100P (S100 calcium binding protein P)
- SAT1 (spermidine/spermine N1-acetyltransferase 1)
- SEC31A (SEC31 homolog A, COPII component)
- SFRP4 (secreted frizzled related protein 4)
- SGK1 (serum/glucocorticoid regulated kinase 1)
- SLC2A1 (solute carrier family 2 member 1)
- SNAI2 (snail family transcriptional repressor 2)
- SOD2 (superoxide dismutase 2)
- SOX9 (SRY-box transcription factor 9)
- SPARC (secreted protein acidic and cysteine rich)
- SQSTM1 (sequestosome 1)
- SRGN (serglycin)
- SUCO (SUN domain containing ossification factor)
- SULF1 (sulfatase 1)
- TAX1BP1 (Tax1 binding protein 1)
- TIMP3 (TIMP metallopeptidase inhibitor 3)
- TMEM45A (transmembrane protein 45A)
- TMEM87A (transmembrane protein 87A)
- TNFAIP3 (TNF alpha induced protein 3)
- TTC3 (tetratricopeptide repeat domain 3)
- TXNRD1 (thioredoxin reductase 1)
- UFM1 (ubiquitin fold modifier 1)
- VEGFA (vascular endothelial growth factor A)
- VIM (vimentin)
- WDR45 (WD repeat domain 45)
- WIPI1 (WD repeat domain, phosphoinositide interacting 1)
- XIST (X inactive specific transcript)
- YPEL5 (yippee like 5)
- ZC3H12A (zinc finger CCCH-type containing 12A)
- ZNF91 (zinc finger protein 91)

Decreased expression (102):
MRPS16, NPY, ICMT, POLA2, CDK1, HSPB8, PGAM1, NUDT1, PTTG1, POLR2L, STMN1, CCNB2, UBE2C, AKAP7, TMEM106C, B3GNT1, UQCR10, EMP2, CDKN3, DLGAP5, DCK, MRPL20, CDC20, ADIRF, RNASEH2A,
RFC5, SNRNP25, STRA13, UBE2S, ADH1B, TMPO, MUC1, POLE2, CHEK2, RFC2, BIRC5, DCXR, PGC, PCNA, PRC1, TTC39A, NPY1R, BAG3, CLU, TMEM126B, MELK, VRK1, PBK, PRIM1, NDUFB3,
NUP210, HMMR, ASF1B, BDH1, SPR, SELENOW, CDCA4, FN3KRP, MCM5, MYBL2, TK1, H2AX, MYCBP, TMEM14A, SPC25, PLAC8, FEN1, ATP6V0E2, DHFR, CEP55, RAB5C, MRPL16, UNG, SIVA1, NCAPH,
LSM4, DNAJC9, POP5, PCLAF, GINS2, KIF20A, SDC2, CARHSP1, LMNB1, DCPH1, ZWINT, GINS1, CENPA, FABP5, NAT1, TRIP13, TSPAN4, CCNF, H4C3, CDKN2C, ARPC4, SUV39H1, CDC25A, PLK1, RPA3,
JPT1, RAD51C

Set: BRD-K64517075_-666_MCF7_24.0_h_10.0_um
